Set: CPC007 A549 6H-BRD-K84203638-10.0
Species: Homo sapiens
Database: Enrichr library LINCS L1000 Chem Pert
Set type: genes differentially expressed after treatment with a drug or compound
Resource: https://clue.io/

Up-regulated or higher (188):
ABHD2, ACAA2, ADRA1A, AGER, AGO2, AGRN, AHCYL2, AKTIP, ALG8, ALMS1, ALOX5AP, ANXA7, APAF1, APBA3, APOA1, ARHGAP11A, ARHGAP33, ARMC6, ATOSB, ATP1B2, ATP2A3, ATP2B1, ATP6V1F, ATXN10, BAZ2A,
BBLN, BCKDHB, BCKDK, BRD3OS, C11orf58, C11orf71, C2orf68, C2orf72, C6orf62, CA4, CAMK2B, CARMIL1, CCDC7, CCDC91, CCL17, CD24, CD44, CDH6, CFAP298, CHD8, CIB2, CLCN4, CLEC10A, CLIC1, CNOT1,
CNOT3, CNOT8, CNPPD1, COLGALT2, COPS7B, COPS8, COX7C, CPOX, CTRB2, DCAF11, DDB2, DDX28, DECR2, DOCK2, DR1, DYNC1LI2, EMCN, EN1, EP400, EPB41L3, ESR1, ETF1, EZR, FAM234B, FBXL12,
FZD1, GATD3, GPALPP1, GTF2H2B, GYG2, HADH, HEXB, HIC2, HMBS, HNRNPA3, HTT, HUNK, HUS1, ID3, IDS, IER3IP1, IFI44L, IFT81, IL12A, IL16, IL22RA1, IL27RA, INPP5B, IQGAP1, ITCH,
ITGA2B, ITGA8, ITGB4, ITPR1, ITSN1, JAK1, JUN, KCND3, KCNMA1, KIF1B, KIF22, KIR3DL1, KLHL28, KRT19P2, LAMB4, LAMP2, LASP1, LDB1, LDB3, LEPR, LHCGR, LILRB3, MAGOHB, MAP2K7, MLN,
NFIB, NOP14-AS1, NOX1, NPRL3, NR0B1, NR0B2, NR2E3, NR4A3, NTRK3, OPRM1, OR10J1, OSBPL1A, PADI3, PDK3, PIGC, PIGF, PNP, PPFIA1, PPFIBP2, PPIA, PPP2R5D, PRCP, PROM1, PRPF18, PTPN18,
PVALB, PVR, RALBP1, RASA1, RASGRF1, RASGRP2, RENBP, RETSAT, RIPOR1, RNH1, RREB1, RTF2, SHTN1, SLC26A1, SMNDC1, STAC, SYNRG, TBC1D1, TCF12, TCTN1, TG, TM4SF1, TM9SF1, TMEM156, TMEM161A,
TMPRSS3, TMT1A, TNFAIP8, ULK2, WASHC3, XBP1, ZBTB24, ZNF148, ZNF329, ZNF355P, ZNF407, ZNF821, ZNF83

Down-regulated or lower (189):
ABLIM1 ACACA ACTR5 ACVRL1 ADAM23 ADCY2 ADH5 ADH7 ADIPOR2 ADORA1 AGAP1 AGPAT3 AGPAT4 AHSA1 AMBN AMBP ANGPTL2 ANKRD10 ANO1 ANO2 APPBP2 AQP4 ARF1 ARF6 ARHGAP25
ARID3B ARMCX6 ASMT ATG12 ATP8A1 ATP8B3 AURKA B3GALT1 BABAM2 BACH1 BMPR1B BNIP1 BRD4 C11orf24 CAB39 CACNA1I CACNA2D1 CACNB3 CAMKK2 CAMSAP2 CASP3 CBFB CCL25 CD33 CENPM
CHIC2 CHRNG CHST2 CISD1 CLEC16A CLXN COG2 COL9A1 COL9A2 COPS7A CPEB3 CPT2 CREB1 CRIM1 CROCC CTTN CX3CL1 CX3CR1 CYBB CYP4A11 DAB2 DBI DCAF8 DDAH2 DDR1
DDX19A DDX41 DEPDC5 DIAPH1 DIAPH3 DLG5 DLGAP1 DLGAP5 DMAC2L DNAJC16 DUSP1 EDDM3A EDNRB EEF1E1 EGFR EGR4 EHD1 EIF1AY ELAVL1 EPAS1 EPB41L1 EPHA3 ESR1 FAM13A FAM149A
FGF6 FGL2 FH FKBP8 FLOT1 FMO2 FOXF1 FOXO4 FPR3 FUT7 FZD8 GABRA4 GABRB2 GADD45A GAP43 GART GCAT GFPT1 GGA1 GHITM GLRX GOLGA2 GRAMD1C GRIN1 GYG2
H2BC8 HDGFL3 HERC6 HFE HGSNAT HLA-B HROB HSF1 ICAM3 IDS IL1B IL4R INPP5D IPO13 JADE2 JMJD6 KLHL21 LAGE3 LIPA LPGAT1 LYRM1 MYO10 MYRF NENF NMT1
NOSIP NPRL2 NR1I2 NRAS NTRK2 NUP62 NUP93 OSGIN1 PCM1 PGM1 PIK3R4 PLA2G15 PLSCR3 PPARG PPID PPIL2 PPP1R17 PRG4 PRR15L PSMA7 PSME2 PSPH PYCR1 RFX5 RPN1
SDHB SESN1 SLC35A1 SQOR STAT1 TFDP1 TSR3 UBR5 VAPB XRCC5 YWHAH YWHAQ ZNF586 ZNHIT2
